Organism: Homo sapiens
Source: Harmonizome dataset Tahoe Therapeutics Tahoe 100M Perturbation Atlas
Set type: drug perturbation
Association: gene-drug perturbation associations by differential expression of gene following drug perturbation
Measurement: gene expression by RNA-seq

Increased expression (100):
- COL6A3 (collagen type VI alpha 3 chain)
- ELL2 (elongation factor for RNA polymerase II 2)
- SOD2 (superoxide dismutase 2)
- ARRDC3 (arrestin domain containing 3)
- HOOK2 (hook microtubule tethering protein 2)
- NAMPT (nicotinamide phosphoribosyltransferase)
- HSPA5 (heat shock protein family A (Hsp70) member 5)
- P4HA1 (prolyl 4-hydroxylase subunit alpha 1)
- UGCG (UDP-glucose ceramide glucosyltransferase)
- PDIA4 (protein disulfide isomerase family A member 4)
- KDM6A (lysine demethylase 6A)
- ATP13A3 (ATPase 13A3)
- CTNNA1 (catenin alpha 1)
- UBE2H (ubiquitin conjugating enzyme E2 H)
- ZNF292 (zinc finger protein 292)
- ESYT2 (extended synaptotagmin 2)
- HSP90B1 (heat shock protein 90 beta family member 1)
- ETS1 (ETS proto-oncogene 1, transcription factor)
- ANXA5 (annexin A5)
- KCNMA1 (potassium calcium-activated channel subfamily M alpha 1)
- FAM13A (family with sequence similarity 13 member A)
- CAVIN1 (caveolae associated protein 1)
- SDC4 (syndecan 4)
- ATP2C1 (ATPase secretory pathway Ca2+ transporting 1)
- XPO1 (exportin 1)
- FRMD6 (FERM domain containing 6)
- RAB8B (RAB8B, member RAS oncogene family)
- HIVEP2 (HIVEP zinc finger 2)
- UBA6 (ubiquitin like modifier activating enzyme 6)
- CANX (calnexin)
- MAP1B (microtubule associated protein 1B)
- OGA (O-GlcNAcase)
- JARID2 (jumonji and AT-rich interaction domain containing 2)
- SLC2A3 (solute carrier family 2 member 3)
- SKIC3 (SKI3 subunit of superkiller complex)
- SUCO (SUN domain containing ossification factor)
- PJA2 (praja ring finger ubiquitin ligase 2)
- HUWE1 (HECT, UBA and WWE domain containing E3 ubiquitin protein ligase 1)
- LAMC1 (laminin subunit gamma 1)
- DSCAM (DS cell adhesion molecule)
- COL1A2 (collagen type I alpha 2 chain)
- CAPZA2 (capping actin protein of muscle Z-line subunit alpha 2)
- SCD (stearoyl-CoA desaturase)
- KDM3A (lysine demethylase 3A)
- PDIA3 (protein disulfide isomerase family A member 3)
- MARCHF6 (membrane associated ring-CH-type finger 6)
- SFXN1 (sideroflexin 1)
- DGKD (diacylglycerol kinase delta)
- IGFBP7 (insulin like growth factor binding protein 7)
- NUMA1 (nuclear mitotic apparatus protein 1)
- ITM2B (integral membrane protein 2B)
- PRRC2C (proline rich coiled-coil 2C)
- CD47 (CD47 molecule)
- SMAD3 (SMAD family member 3)
- YWHAQ (tyrosine 3-monooxygenase/tryptophan 5-monooxygenase activation protein theta)
- DDIT4 (DNA damage inducible transcript 4)
- HNRNPU (heterogeneous nuclear ribonucleoprotein U)
- YME1L1 (YME1 like 1 ATPase)
- IRAK2 (interleukin 1 receptor associated kinase 2)
- PLOD2 (procollagen-lysine,2-oxoglutarate 5-dioxygenase 2)
- CORO1C (coronin 1C)
- ANLN (anillin, actin binding protein)
- NUP58 (nucleoporin 58)
- GPBP1L1 (GC-rich promoter binding protein 1 like 1)
- FAM168B (family with sequence similarity 168 member B)
- NEK7 (NIMA related kinase 7)
- ARHGAP17 (Rho GTPase activating protein 17)
- ANO6 (anoctamin 6)
- CRIM1 (cysteine rich transmembrane BMP regulator 1)
- SARAF (store-operated calcium entry associated regulatory factor)
- HMGB2 (high mobility group box 2)
- KLF7 (KLF transcription factor 7)
- ITGB1 (integrin subunit beta 1)
- GARS1 (glycyl-tRNA synthetase 1)
- RNF145 (ring finger protein 145)
- WDR43 (WD repeat domain 43)
- B4GALT5 (beta-1,4-galactosyltransferase 5)
- BHLHE40 (basic helix-loop-helix family member e40)
- MTF2 (metal response element binding transcription factor 2)
- ROCK1 (Rho associated coiled-coil containing protein kinase 1)
- PHF20 (PHD finger protein 20)
- TENT2 (terminal nucleotidyltransferase 2)
- LUC7L2 (LUC7 like 2, pre-mRNA splicing factor)
- SLC4A7 (solute carrier family 4 member 7)
- IGF2R (insulin like growth factor 2 receptor)
- SLMAP (sarcolemma associated protein)
- SYNCRIP (synaptotagmin binding cytoplasmic RNA interacting protein)
- RSRC2 (arginine and serine rich coiled-coil 2)
- GLS2 (glutaminase 2)
- CCDC93 (CCC complex scaffolding subunit CCDC93)
- CDC73 (cell division cycle 73)
- STAT3 (signal transducer and activator of transcription 3)
- PPP2R5E (protein phosphatase 2 regulatory subunit B'epsilon)
- FOXJ3 (forkhead box J3)
- RAD23B (RAD23 nucleotide excision repair protein B)
- SEC24A (SEC24 homolog A, COPII component)
- MIGA1 (mitoguardin 1)
- WDR45B (WD repeat domain 45B)
- MYH9 (myosin heavy chain 9)
- MORC3 (MORC family CW-type zinc finger 3)

Decreased expression (100):
GAPDH TGFBI TMSB10 VIM MT2A IGFBP3 FTL TIMP3 ACTG1 EGFR CXCL8 PTMA RPL35A CDH13 POTEF RPS6 SLC25A37 CADM1 PSD3 NDRG1 COL6A1 HLA-B HLA-A COL1A1 TMEM158
RPS8 RPLP1 PKM LMNA RPL34 S100A9 SEMA5A RPS19 ZSWIM6 FN1 TPM4 TPT1 DDX17 RPL23 RPS3 FTH1 VEGFA RPS14 FBXO11 RPS27A MAP4K4 ATXN1 INTS6 CA12 RPS25
RPS23 RABGEF1 RPL31 RPL9 ZKSCAN1 ZBTB20 FNDC3B P4HB GNAS ECE1 ERC2 ABL2 RRBP1 ATF4 TIMP2 VDAC1 DPYD RPL38 HMGA2 HM13 PFKFB4 BPTF ZMYND8 RPL37A EDIL3
CDK6 PUM2 APLP2 TANC2 RPS11 TTC3 ATRX CALD1 PRMT2 EIF1 FAF1 AGAP1 RPS16 AP1G1 ANKHD1 ANKRD28 ENO2 PTPRM IL6 RPL36 TNS3 PTPRG MORF4L2 KTN1 SEC61G

Gene list: Pioglitazone_SW 1088
Pioglitazone perturbation in SW 1088 cell line (Tahoe Therapeutics)
